# Oxyquinoline-68 mg/kg in Corn Oil-Rat-Liver-5d

Organism: Rattus norvegicus
Source: Enrichr library DrugMatrix
Set type: genes differentially expressed in rat or human cells and tissues after a compound
Resource: https://ntp.niehs.nih.gov/drugmatrix/

Up-regulated or higher (291):
Bsg, Rbbp7, Adi1, Pdk1, Prxl2b, Cox19, C4bpa, Fbxo9, Nrbp2, Uox, Micos10, G0s2, Selenof, Acp6, Cxcl9, Acly, Dpp4, Wbp1l, Plpp2, Abcf2, Cldn3, Zfand6, Gc, Cpq, Pyroxd2,
C13h1orf115, Polg2, Nudt4, Selenow, Mgst1, Snx5, Clic2, Tars1, HIAT1, Hal, Fmo5, Cyp2c11, Cpb2, Rbis, Selenbp1, Tmbim6, Rida, Clu, Glp1r, Shfl, Abat, Stat3, Rarres2, Ttc1, Anp32a,
Ak2, Dcxr, Park7, Gnmt, Rpl6, Nr1i2, Uqcrc2, Dnpep, Fabp1, Rnf130, Fasn, Vmp1, Akr1d1, Mpc1, Phb2, Vtn, Cyp51, Mpnd, Arg1, Slc22a18, Psma4, Tmem176a, Cyp3a18, Pck1, Ccl6,
Aspg, Itih3, Gckr, Cops6, Cd302, Rps20, Lrp1, Serf2, Abhd17c, Tpt1, Macrod1, Hspa8, Pgrmc1, Wdr83os, Lurap1l, RGD1565889, Zfp598, Wfdc2, Etf1, Mrps35, C9, Il6r, Cxcl1, Ppp1r3c, Cops9,
Pnp, Uxt, Psme2, Cyp2c22, Tm4sf4, Orm1, Pigu, Taldo1, Atp1b1, Hmgn1, Apcs, Eef2, Pigr, Isca2, Timm8a1, Sypl1, Ctsl, Nit1, Tmem205, Psmc1, Cbs, Wbp2, Ppcs, Sub1, Pttg1ip,
Ednra, SULT1C1, Ldhal1, Cstb, Mrpl11, Nlrp6, Sod1, Itih4, RGD1563521, Tob2, C4bpb, Sult1e1, Ube2b, Cfi, Pkdcc, Tbca, Tmem256, Klf9, Apoe, Ube2g2, CES5, Pon1, Pold4, Tat, Prodh1,
Lcat, Papss2, Acy1, Mat1a, Apoa1, Pah, Grpel1, LOC120101643, Ubl3, Ethe1, Cdc50a, Sdhb, Acox2, L3mbtl2, Ndufa5, Hoga1, Hibadh, Upb1, Arl8b, Cltc, Slc37a4, Sar1b, Eef1b2, Bcas2, Nipsnap3a,
Naxd, Atp2b1, Retreg1, Cdo1, Ttn, Cisd1, Zfp354a, Hrg, Serpina11, Scp2, Serpina3c, Nop9, Apoa5, Myh9, Gadd45gip1, Dpys, Klf15, Kmo, Tsku, Vps29, Ftcd, HSD3B, Smim14, Serping1, Akr1c14,
Rpl32, Pecr, Pxmp4, Rab5if, Echdc2, Sds, Urah, Pxmp2, Slc25a10, Akt1, Mrpl32, Hadh, Mfsd2a, Cfap20, Cpt1a, Atp5mc3, Aifm1, Rnf103, Mgat4b, Zfp189, Cdv3l1, Dgat2, Cebpa, Nupr1, Selenop,
Os9, Tpcn1, Gls2, Map2k5, Pfkfb1, Fmo3, Snw1, Rpl23, Csrp1, Hsd17b6, C3, Ssx2ip, Acta2, Slc2a2, Gbe1, Atp5f1a, Fetub, Dmgdh, Pgcka1, Msrb1, Psmb10, Pccb, Serpind1, C5l1, Ppa1,
Acsl4, Cp, Amfr, Slc38a4, Xylb, Stac3, Egfr, Mrpl16, Slc39a8, Pnpla2, Ddc, Ip6k1, Pacc1, Txn1, Slc66a2, Ebpl, Gcgr, Csad, Nme1, Mtss1, Eif5, C1s, Azgp1, Srd5a1, Lamp1,
Mtarc1, Avpr1a, Rps19, Cyp2a2, Ctla2a, Rcl1, Cyp3a9, Echs1, Klkb1, Minpp1, Herpud1, Slco2b1, Pbld1, Cavin3, Cyp7a1, Emc3

Down-regulated or lower (309):
Abcb11, Abcb6, Abcc2, Abi1, Abtb2, Acaa1b, Acaa2, Acadl, Acadm, Acads, Acox1, Acsl1, Acsl3, Adh1c, Adipor2, Adora3, Ahcy, Akap4, Akr1a1, Akr7a3, Alad, Alas2, Alb, Amacr, Ang,
Anp32e, Anxa1, Apoa2, Apoc1, Arf4, Arhgef19, Asgr1, Asgr2, Asic3, Atf3, Atp5f1c, Atp5mc1, Atp5mc2, Atp5pb, Atp5po, Bet1, Btg2, Bzw1, C5h1orf210, Ca3, Canx, Capn15, Cd14, Cd36, Cdc42,
Cdh1, Cela1, Ces1c, Chst10, Cisd3, Clk4, Clpx, Col18a1, Comt, Cox5a, Cpa1, Cpn1, Crat, Creld2, Crot, Cth, Cxcl12, Cyb5a, Cyp17a1, Cyp1a2, Cyp2c6, Cyp2e1, Cyp4f6, Dab2ip, Dapk1,
Decr1, Depp1, Dhrs1, Dio1, Dnase1l3, Dusp11, Dusp2, Ebp, Echdc1, Eci3, Ehhadh, Eif4g2, Ephx2, Faap24, Fabp7, Fads1, Fam98a, Fcgrt, Fgb, Flna, Fmo1, Fth1, G3bp2, G6pc1, Gadd45a,
Gamt, Gck, Gclc, Gclm, Gda, Gdi2, Ghdc, Glul, Glyatl2, Gnpnat1, Gsta2, Gstm1, Gstp1, Gstt3, Gucy1b2, Haao, Hacd2, Hacl1, Hadhb, Hao2, Helz2, Hmga2, Hmgb2, Hnrnpm, Hp,
Hpn, Hprt1, Hsd17b2, Hsd3b7, Iah1, Ibsp, Icam1, Id2, Id3, Imp3, Inhbe, Insig2, Itm2c, Ivd, Jun, Katnbl1, Kcna2, Kdelr2, Kel, Klc4, Kmt2b, Lamp2, Lamtor1, Laptm4b, Ldha,
LOC100125365, LOC366772, LOC685548, Lrpprc, Lyz2, Macroh2a1, Mag, Manf, Mbl1, Mdh2, Mgat3, Mif, Mpst, Mrpl15, Mrpl28, Mrps12, Mrps24, Mrps5, Msmo1, Mtarc2, Mvd, Ndel1, Ndufb11, Ndufb8, Nedd4,
Nedd8, Net1, Nfe2l2, Nipsnap1, Nlgn2, Nme3, Notch2, Nptxr, Nrep, Nsdhl, Nudt7, Oas1k, Ola1, Osgin1, Ostf1, Pabir1, Papss1, Pdia4, Pemt, Perp, Pgap6, Pklr, Plac8, Plekhb1, Plpp3,
Pmpca, Pmvk, Pnrc1, Popdc2, Ppp1cb, Ppp4r3a, Prdx2, Prg2, Prlr, Prodh2, Prph, Prps1, Psma2, Psmb3, Psmb7, Psmc5, Psme1, Psmg1, Ptgis, Pts, Rab11a, Rab38, Rack1, Rbp1, Retsat,
RGD1309362, RGD1561181, RGD1565157, Rheb, Rnd2, Rpl10, Rpl10a, Rpl12, Rpl29, Rpl39, Rps10, Rps15, Rps17, Rps3a, Rps6, Rpsa, S100a4, S100a9, Sc5d, Scarb1, Sec11a, Sec23b, Serp1, Serpina3m, Serpini2,
Sert1, Shmt2, Slc10a1, Slc19a2, Slc22a7, Slc25a3, Slc25a30, Slc27a2, Slc38a3, Slco1a1, Smad5, Smpd1, Snrnp25, Snx3, Sod2, Spcs3, Spp2, Sptbn1, Srgn, Stard10, Stat2, Stmn1, Stt3b, Sult2a1, Swi5,
Tacr1, Tagln2, Tent2, Tfrc, Thada, Tln1, Tln2, Tm9sf2, Tmcc2, Tmed10, Tmed2, Tmed7, Tmed9, Tmem14c, Tmem50a, Tmem97, Tmpo, Tnf, Tpsb2, Tuba1b, Tubb4b, Tubb5, Tyrobp, Ugt2b15, Urod,
Uso1, Usp18, Vamp4, Vegfa, Vkorc1, Vps51, Xpo7, Ybx3, Zfp36l1
